3d NPAA
Rattus norvegicus, Enrichr library TG GATES 2020

Set type: genes differentially expressed in rat or human cells and tissues after a compound
Resource: https://toxico.nibiohn.go.jp/english/

Genes (357):
Glyatl2, Fads2, Zfp212, Ubxn4, Acmsd, Enc1, Fgl1, Fdps, Sult2b1, Slc39a14, Rora, Anxa7, Bmal1, Eea1, Wfdc21, Chd9, Lgalsl, Cd38, Tpst2, Dmgdh, Spink1, Pnkd, Ehbp1, Chpf, Decr1,
G6pc2, Nid2, Itsn2, Ube2d1, Omd, Orm1, Ppp2r1b, Gsta3, Phgdh, Acot1, Ifgga2l1, Coq10a, Foxo1, Eci1, Myo10, Myo1b, Smagp, Fbxl17l1, Apoa4, Trim2, Homer1, Rdx, Atf4, Trib1, Abi3bp, Spon2,
Stap2, Lcmt1, Wdr91, Cela1, Dsc2, Zfp90, Csrp2, LOC501038, Ccl21, Kifc2, Tnfsf13, Slco1a6, Pomk, LOC102555400, Tkfc, Nampt, Aig1, Noct, Slc38a2, Acacb, Npas2, Mafb, Ak4, Ppp1r14a, Jak3,
Adipor2, Ethe1, Gjb2, Prr5, Gls2, Tat, Cyp2u1, Col1a2, Tbc1d9, Ccnd1, Cimap1b, Rassf8, Lcn2, Zfp354a, Ptgis, Mup4l1, Mfsd2a, Abhd5, Rmdn2, Cyp3a9, Tatdn3, LOC102550606, Pla1a, Rnpepl1, Pklr,
Got1, Sqle, Rbfa, Slc25a32, Il1rn, Resp18, Fndc3a, Pmepa1, Cdk14, Arhgap6, Crem, Slc17a3, Acat2, Hbs1l, Abcc3, Chmp4c, Il1b, Unc5cl, Csf3r, Hdc, Tbl1x, LOC102554026, Tbc1d14, Gas6, Asns,
Ift25, Acot2, Ca1, Pigy, Igfbp3, Gramd2b, Bmf, Ppard, Cmya5, Ca3, Timm8a1, S100a8, Nr1d2, Reln, Fmo1, Pcp4l1, Gulo, Ankrd33b, Znrf1, Msmo1, Hhex, Dmac2l, Sirpa, Col5a2, Kng2,
Il6st, Ccdc127, Mbnl3, Prkaca, Cib2, Mmd2, Ptn, Mgam, Ccnyl1, MUP8, Leo1, P2rx5, Cxcl11, Inhba, Prune2, Gadd45b, Pcsk9, Setd5, Trib3, Creg1, S100a4, Usf2, Pptc7, Ccl26, Tspyl4,
Luc7l1, Rnf125, Bkgd, Gas5, Pspc1, Fbln5, Olr59, Dph5, Lyrm1, Efna1, Phlda3, Golim4, Ppat, Eml4, Sephs2, Slc60a2a, Aoc1, Sds, Meis1, Foxn3, Gldc, Dusp1, Cry1, Elovl5, Vnn1,
Ech1, Prlr, Il7, Adss1, Cdkn1b, Fcnb, Map7d1, Simc1, Sod3, Hycc2, Spidr, Bmp5, Pggt1b, Mvd, Irf2bp2, Ugt2b34, Psmb10, Slc25a25, H2AW, Cryz, Aldh1b1, Papss2, Slc25a48, Cyp2d4, Mtmr7,
Prss23, R3hdm2, Idi1, Mmp2, Slc44a1, Hmgcr, Serpine2, Atp6v0e2, Pkdcc, Clec14a, Lrtm2, S100a9, Tsc22d3, Vipr1, Mcm10, Slc26a8, Akr1c3, Isyna1, Klf3, Prxl2b, Obp3, Itgae, Tom1l2, Cxcl13, Shld2,
Ifnar2, Tsc22d1, Kynu, Rnd2, Cyp51, Acsm2, Gna14, Mapkapk2, Lrp5, Chi3l1, C11h21orf91, Ccdc25, Hsd11b2, Syne1, Zscan5b, Pdgfrb, Myorg, Gcnt2, Mt2, Adamts9, Srxn1, Gne, Tab3, Zdhhc2, Trim24,
Acyp1, Slc1a3, Cdc50b, Slc6a6, Armcx3, Akr7a3, Herc1, Fchsd2, Nos1ap, Gpam, LOC684841, Relb, Afp, Neurl3, Atosa, Trafd1, Arl6, Gucy1a1, Sema3d, Ablim3, Fabp2, Serpinb1a, Serpina7, DSG1A, Ephx1,
Cyp4a1, Stac3, Gucy1b1, Stat3, Slc4a4, Tgm1, Insig2, Eif3a, Foxh1, Plin2, Mgll, Chka, Ugt2b34l1, Lox, Avpr1a, Erg28, Gpt, Zfp697, Fer1l5, Adh1c, Ripk3, Il1a, Abtb3, Slc13a4, LOC134484068,
Msi2, Slco1b2, Ecm1, Hmgcs1, Rtn4, Ptprf, Hyal3, Aldh1a1, Slc25a15, Rgs16, Rragd, Popdc2, Pxmp4, Sult2a6, Smtn, Idnk, Steap3, Orc3, Ivd, Ehhadh, Lbp, Tlk1, Ano7, Abhd3, Myo18a, Ier2,
Lancl1, Hsd17b6, Cyp4a8, Tuba4a, Tbx3
